CRCGN010_HEPG2_24H:J13
Homo sapiens, Harmonizome dataset Carcinogenome Chemical Perturbation Carcinogenicity Signatures

DMSO perturbation at 24 h in HEPG2 (Carcinogenome)

Set type: small molecule perturbation
Association: gene-small molecule perturbation associations by differential expression of gene following small molecule perturbation
Measurement: gene expression by L1000 assay

Increased expression (24):
- NUDT9 (nudix hydrolase 9)
- PRR15L (proline rich 15 like)
- STIMATE (STIM activating enhancer)
- DIPK1A (divergent protein kinase domain 1A)
- HLA-DMA (major histocompatibility complex, class II, DM alpha)
- E2F2 (E2F transcription factor 2)
- SFTPB (surfactant protein B)
- EPHB2 (EPH receptor B2)
- XPNPEP1 (X-prolyl aminopeptidase 1)
- TIAM1 (TIAM Rac1 associated GEF 1)
- NOTCH1 (notch receptor 1)
- HERC6 (HECT and RLD domain containing E3 ubiquitin protein ligase family member 6)
- UFM1 (ubiquitin fold modifier 1)
- TREM1 (triggering receptor expressed on myeloid cells 1)
- IKBKE (inhibitor of nuclear factor kappa B kinase subunit epsilon)
- NMU (neuromedin U)
- C2CD2 (C2 calcium dependent domain containing 2)
- PLSCR1 (phospholipid scramblase 1)
- GATA2 (GATA binding protein 2)
- NOSIP (nitric oxide synthase interacting protein)
- DRAP1 (DR1 associated protein 1)
- CCL13 (C-C motif chemokine ligand 13)
- KLHL9 (kelch like family member 9)
- TRIM6-TRIM34 (TRIM6-TRIM34 readthrough)

Decreased expression (18):
LDHD, GTPBP8, CASP7, CDC20, PCNA, MRPS2, SLC35F2, ZDHHC6, IARS2, FGFR4, DNAJA3, CRK, CCNB2, NRIP1, CCDC25, DDX3Y, ST6GALNAC2, ABHD10
